# CPC012 VCAP 6H-BRD-K72615639-10.0

Organism: Homo sapiens
Source: Enrichr library LINCS L1000 Chem Pert
Set type: genes differentially expressed after treatment with a drug or compound
Resource: https://clue.io/

Up-regulated or higher (24):
ADH5 ALMS1 ANKRD12 APC2 APOC4 CD81 CLN3 CYP4F11 DCAF11 EDDM3B EP300 FAIM GHR GRN GUCY1B1 GUCY1B2 ITGA8 PPP1R17 SLC2A6 SPAG7 TENT4A TLCD3A ZSCAN5A ZSWIM1

Down-regulated or lower (12):
- ALG12 (ALG12 alpha-1,6-mannosyltransferase)
- BMAL1 (basic helix-loop-helix ARNT like 1)
- CACNB2 (calcium voltage-gated channel auxiliary subunit beta 2)
- COPS7B (COP9 signalosome subunit 7B)
- CPOX (coproporphyrinogen oxidase)
- CTRB2 (chymotrypsinogen B2)
- CXCR5 (C-X-C motif chemokine receptor 5)
- GLO1 (glyoxalase I)
- HESX1 (HESX homeobox 1)
- MFNG (MFNG O-fucosylpeptide 3-beta-N-acetylglucosaminyltransferase)
- MYL9 (myosin light chain 9)
- ZNHIT3 (zinc finger HIT-type containing 3)
